# CPC005 VCAP 6H-progesterone-10.0

Organism: Homo sapiens
Source: Enrichr library LINCS L1000 Chem Pert
Set type: genes differentially expressed after treatment with a drug or compound
Resource: https://clue.io/

Up-regulated or higher (39):
- ABCE1 (ATP binding cassette subfamily E member 1)
- ABI2 (abl interactor 2)
- ADH5 (alcohol dehydrogenase 5 (class III), chi polypeptide)
- AGK (acylglycerol kinase)
- AMDHD2 (amidohydrolase domain containing 2)
- APBB2 (amyloid beta precursor protein binding family B member 2)
- APOE (apolipoprotein E)
- ARID5B (AT-rich interaction domain 5B)
- ARL4C (ARF like GTPase 4C)
- ATP11B (ATPase phospholipid transporting 11B (putative))
- ATP2A3 (ATPase sarcoplasmic/endoplasmic reticulum Ca2+ transporting 3)
- BCAT2 (branched chain amino acid transaminase 2)
- CA12 (carbonic anhydrase 12)
- CCKBR (cholecystokinin B receptor)
- CCR1 (C-C motif chemokine receptor 1)
- COPZ2 (coat protein complex I subunit zeta 2)
- CYP2R1 (cytochrome P450 family 2 subfamily R member 1)
- DBP (D-box binding PAR bZIP transcription factor)
- DNAH3 (dynein axonemal heavy chain 3)
- DSG2 (desmoglein 2)
- FRZB (frizzled related protein)
- HMBS (hydroxymethylbilane synthase)
- HS2ST1 (heparan sulfate 2-O-sulfotransferase 1)
- ITPR1 (inositol 1,4,5-trisphosphate receptor type 1)
- KIF17 (kinesin family member 17)
- KRAS (KRas proto-oncogene, GTPase)
- ME2 (malic enzyme 2)
- NAXD (NAD(P)HX dehydratase)
- NCK2 (NCK adaptor protein 2)
- NOTCH1 (notch receptor 1)
- NRG1 (neuregulin 1)
- OR10J1 (olfactory receptor family 10 subfamily J member 1)
- PCGF2 (polycomb group ring finger 2)
- PIGF (phosphatidylinositol glycan anchor biosynthesis class F)
- PLS1 (plastin 1)
- SHTN1 (shootin 1)
- SKP1 (S-phase kinase associated protein 1)
- SORBS3 (sorbin and SH3 domain containing 3)
- ZNF586 (zinc finger protein 586)

Down-regulated or lower (28):
AKT1 APBB2 CABIN1 CDKN2D CRELD2 EIF2B3 EPHA3 EPS8L2 FBP2 FKBP1A GLO1 GM2A IL21R KCNJ12 LHX1 MAPRE3 NALF2 NPR2 PLEKHH3 PTPRC REEP5 SKIC2 SMNDC1 UBE3C ZNF783
ZNF79 ZNHIT2 ZNHIT6
